# Catechol-40 mg/kg in Saline-Rat-Bone marrow-1d

Organism: Rattus norvegicus
Source: Enrichr library DrugMatrix
Set type: genes differentially expressed in rat or human cells and tissues after a compound
Resource: https://ntp.niehs.nih.gov/drugmatrix/

Up-regulated or higher (293):
Aanat, Abcb6, Abhd14b, Abhd8, Abtb2, Adam10, Adora1, Adora3, Adra1b, Adra1d, Adra2b, Akap4, Akr1a1, Alox5ap, Alpk3, Amacr, Anapc15, Anapc2, Anpep, Apoa1, Apoa2, Apobec1, Araf, ARD1, Arf5,
Arhgap8, Arl4a, Arrdc1, Asic3, Asxl1, Tat, Atp1a3, Atp6v0b, Atp6v1c1, Atp7b, Avpr2, Axin1, Baat, Bach1, Banf1, Bsg, Cabin1, Cabp7, Capg, Capn15, Capn9, Ccdc174, Ccng1, Ccr5, Cd99l2,
Cdc23, Chrna1, Chst10, Clcn1, Coa5, Col5a3, Commd4, Copb2, Cotl1, Cox14, Crmp1, Ctdsp1, Cyb561a3, Cyp1a1, Cyp1b1, Daam1, Dao, Dapk1, Dbndd2, Deaf1, Dhrs1, Dohh, Dpf1, Dusp14, Dusp2,
Eif4g2, Emc6, Ercc3, Erp29, F5, Faap24, Ar, Fermt3, Fhl2, Fkbp1a, Folr1, Foxa3, Foxm1, Gatad2b, Gda, Gdf15, Gfra3, Ghdc, Gldc, Glod5, Gna15, Gorasp1, Gpha2, Gphn, Gpx3,
Grik5, Grm7, Grpr, Gss, Gsta2, Gstp1, Haao, Hal, Hand1, Hcfc1r1, Hgs, Hmga2, Hp, Hpn, Hrg, Hrk, Hsd17b7, Ibsp, Id3, Il2rb, Inhbe, Isca2, Isg20l1, Jun, Katnbl1,
Kcna2, Kcnj5, Kcnn4, Kcnt1, Khk, Kmt2b, Lage3, Lamp1, Lamtor1, Laptm5, Leng9, Lgals3, Limd2, Lsp1, Ltb4r, Ly6g6c, Lyz2, Mag, Map2k5, Mbd3, Mcpt1, Mecp2, Med1, Mgat1, Mgat3,
Mgst1, Micu2, Mmgt2, Mob2, Mov10, Mrps5, Musk, Myo9a, Naxe, Ncoa3, Neu2, Nfkb1, Nipsnap1, Nkg7, Nlgn2, Nptxr, Nrbp1, Numb, Odc1, Or7a38e, Orm1, P2rx2, P2rx7, Pabir1, Padi3,
Papss1, Pcmtd2, Pcna, Pcsk7, Pcyt1a, Pecr, Pemt, Pgap6, Pglyrp1, Pianp, Pip5k1c, Pitpnm1, Pkd2, Pklr, Plat, Pld2, Pnck, Polr2c, Polr2i, Pom121, Popdc2, Ppm1f, Ppp1ca, Ppp1r18, Ppp4r3a,
Prelid1, Prf1, Prkag1, Prpf19, Prph, Prpsap2, Prr14, Psmd13, Psmd3, Psme1, Ptafr, Pth2r, Ptpn7, Ptprn2, Pts, Pycard, Rab43, Rabl6, Rai14, Rapsn, Rasl10b, Rest, Rgr, Rhoc, Rit2,
Rrp7a, RT1-DMa, RT1-DMb, S100b, Sars1, Scn4a, Sctr, Sdf2l1, Sdhb, Sec31a, Serpina3m, Serpind1, Serpini2, Sert1, Setd1a, Sfr1, Sh2b1, Sike1, Slc14a1, Slc14a2, Slc2a2, Slc4a1, Slc5a1, Slc6a11, Slc6a18,
Slc6a5, Slc7a1, Slc7a7, Slk, Slpi, Smad5, Smco4, Sms, Sorbs2, Spc24, Spon2, Src, Srcin1, Srrm2, Stx1b, Suox, Syk, Tacr1, Tas1r2, Tfg, Thpol1, Tmem86a, Tnf, Tnfsf12, Tnpo3,
Tp53, Tpsb2, Trpv2, Tuba1b, Ubqln4, Usp2, Usp3, Vapb, Vdr, Vipr1, Vom2r40, Vps51, Wdr20, Ypel3, Ywhag, Zeb1, Zfp787, Zranb3

Down-regulated or lower (307):
Abcb10, Abtb1, Acsl4, Acyp1, Akt1, Alad, Alas2, Anapc11, Ankrd10, Ankrd13c, Anp32e, Anxa1, Ap1s2, Ap2m1, Arhgap11a, Arhgdib, Arl2bp, Atp2b1, Atp5f1a, Atp5f1c, Atp5f1d, Atp5mc1, Atp5mc3, Atp6ap2, B3GNT1,
Bcas2, Bnip3l, Bpgm, Btf3, Bud31, Bzw1, Bzw2, C17h6orf62-ps1, C1qbp, Ca2, Calm2, Calm3, Carhsp1, Ccdc47, Ccl6, Ccna2, Ccni, Cd36, Cd37, Cd48, Cd53, Cd74, Cdc25b, Cdc42, Cdc50a,
Cdca4, Cdk1, Cdkn2c, Cdv3l1, Cert1, Cfl1, Cggbp1, Chchd3, Cic, Cks2, Clk3, Cltc, Cnot10, Cnot8, Cnp, Cnppd1, Commd8, Cox7a2l, Cox7b, Cpeb4, Cr1l, Csde1, Ctbp1, Ctla2a, Cul3,
Cycs, Ddx54, Dek, Dennd5a, Dnajc8, Dnajc9, Dstn, Eef1b2, Eef1g, Eef2, Eif2s1, Eif2s2, Eif3h, Eif5, Eif5b-ps1, Emb, Emc10, Fam111a, Fam117a, Fam76a, Fbl, Fcna, Fech, Fen1, Fth1,
Furin, Gabpb1, Gars1, Gclm, Glul, Gmfg, Gpnmb, Gspt1, Gusb, H2ax, H2az2, Haus4, HIAT1, Hipk1, Hmbs, Hmgb1, Hmgb2, Hmgn1, Hnrnpa1, Hnrnpf, Hnrnpk, Hnrnpm, Hopx, Hp1bp3, Hprt1,
Hspa5, Hspa8, Hspe1, Il16, Incenp, Itpa, Kdelr2, Kel, Pnp, Lamtor2, Lcp1, Ldha, Ldhal1, Lig1, Lig4, LOC100912041, LOC120102456, LOC366772, LOC685548, Lsm14a, Lsm5, Lyl1, Macroh2a1, Mcm4, Memo1,
Mier1, Minpp1, Mki67, Mkrn1, Mmp14, Mmp2, Mpp1, Mrfap1, Mrpl17, Mrps12, Msl2, Mta2, Mthfd2, Mybl2, Myh9, Ncapd2, Ndufa3, Ndufa5, Ndufb10, Nedd4l, Nfe2, Cbfb, Nme1, Nme2, Nop53,
Notch2, Npm1, Nsun2, Nup210, Nxt1, Ola1, Ostf1, Pacc1, Park7, Pcbp1, Phb2, Polr2g, Ppp1cb, Prc1, Prdx2, Prg2, Prps1, Psma4, Psma5, Psma6, Psmb3, Ptpn11, Ptpn6, Rab24, Rab6a,
Rack1, Ran, Rbbp7, Rbm10, Rbm17, Rbm39, RBMXRT, Rec114, RGD1561181, RGD1564906, Rnf10, Rnps1, Rpia, Rpl10, Rpl10a, Rpl12, Rpl23, Rpl32, Rpl39, Rpl6, Rps10, Rps11, Rps15, Rps17, Rps19,
Rps20, Rps3a, Rps5, Rps6, Rps8, Rpsa, Rraga, Rrm1, Rsad2, Rsl1d1, S100a9, Sdcbp, Sdf4, Sec11a, Selenof, Serbp1, Sf3b2, Skap2, Slc40a1, Smap2, Snrnp27, Snrpb, Snrpel1, Snw1, Snx3,
Snx5, Sod1, Son, Sparc, Spop, Srgn, Srsf11, Stk38, Stmn1, Stt3b, Sub1, Syvn1, Tagln2, Taldo1, Tardbp, Tbca, Tcp1, Tfrc, Tmcc2, Tmed2, Tmed9, Tmem14c, Tollip, Top1, Tprg1l,
Tpt1, Tram1, Trappc13, Trir, Tsc22d4, Tspan3, Ttyh3, Tubb4b, Tubb5, Txn1, Tyrobp, Uba2, Ube2b, Ube2j2, Uhrf2, Uqcrc2, Uqcrh, Urod, Use1, Vdac2, Vdac3, Wbp2, Wdr1, Xpo1, Xpo7,
Ybx3, Ypel4, Ywhah, Zfand6, Zfp36l1, Zfp36l2, Zfp469
